Gene list: MGS250 C2c12 myotube diff day5 exogenous PGC1a v control GSE4330
Species: Homo sapiens
Database: Enrichr library SysMyo Muscle Gene Sets
Study: GSE4330
Set type: genes differentially expressed in disease samples or models against controls
Resource: http://sys-myo.rhcloud.com/

Down-regulated or lower (220):
ABR, ACTA2, ACTC1, ACTN3, AIP, AMOT, ANKRD1, ANKRD10, APEX1, ARHGAP1, ARL6IP5, ARMC10, ARMCX2, ARNT, ARTN, ATP11A, ATP13A3, ATP1B3, ATP2A1, B4GALT2, B4GALT6, BAX, BID, BIN1, BUB3,
C1QTNF3, CACNA1S, CACNB3, CACNG1, CACYBP, CALM1, CAPN2, CASQ2, CAV3, CCT2, CCT7, CD200, CD40, CDCA7, CDH15, CDH6, CHRNB1, CHRND, CHRNG, CKM, CLIC3, CNN3, COMMD4, CRYAB, CSRP3,
CUEDC1, DCAF13, DDX21, DIO2, DLGAP4, DTD1, DTX2, DUSP11, ENO3, ESD, EXOC4, FAM117A, FEM1B, FHL1, FKBP7, FRRS1, FST, FYN, GAMT, GATM, GFUS, GHR, GTF2I, H1-10, H2AZ2,
HAUS3, HES6, HSPA1A, HSPA1B, HSPB2, HSPH1, IFI30, IFIT1, IFNGR2, IFT46, IGFBP5, IMPDH1, IPO4, IRF1, ITGA7, ITPA, JUP, KLF10, KLF5, KPNA3, LIMA1, LMNA, LMO7, LSG1, LSM14B,
MACF1, MAGED1, MAP4K4, MAPK3, MBD1, MEF2C, MFSD1, MIA2, MID1IP1, MIEN1, MLLT11, MOCS1, MPTX2, MYBPH, MYH1, MYH3, MYO10, MYOD1, MYOG, MYOM1, MYOM2, NAP1L1, NME3, NOP16, NPC2,
NRAS, NSMCE3, NUDT9, NXT1, ORC5, OXSM, P3H4, PDCD4, PDLIM3, PEG3, PGAM2, PIP4P2, PLK2, PLPP1, PLTP, PNRC1, POLR2D, POPDC3, PRNP, PRPS1, PSAT1, PSMB1, PSMC3, PSMD14, PSMD7,
PSPH, PTGIS, PTP4A3, PTPN21, PTPRG, PTRH1, PVR, RHOB, RLIM, RNASEH2B, RPS5, RRAD, RTN2, RTN4, S100A10, SAP30, SCARB2, SCX, SERPINB9, SESN1, SEZ6L, SFR1, SGCA, SGCE, SGPL1,
SIX6, SLC12A2, SLC29A1, SLC44A2, SLTM, SMARCC1, SMARCE1, SMC3, SMN1, SNIP1, SNRNP40, SNX5, SOCS2, SOX11, SOX4, SRSF6, ST13, STAM, STOM, SUN1, TAB2, TARS1, TCF12, TCF25, TCP1,
TGFB3, THOP1, TIMP2, TNNC2, TNNI2, TNNT2, TRIM11, TRIM28, TSPAN32, TSR1, TUBB3, UBQLN2, UTP4, VPS26C, WASHC3, XBP1, ZEB1, ZFP110, ZFP275, ZFP36L1
